Organism: Homo sapiens
Source: Enrichr library LINCS L1000 Chem Pert
Set type: genes differentially expressed after treatment with a drug or compound
Resource: https://clue.io/

Up-regulated or higher (41):
LINC01565, RUVBL1, GABRA4, CCR9, IGFBP2, ABCA5, BEX4, EVA1B, CLPP, CHI3L1, KLK1, MTERF3, GPATCH1, CDH4, CTRB2, TSPAN6, THRA, EPHA3, UTP25, CDHR1, HLA-DMA, ARID3B, GM2A, FEV, KDR,
GYS1, CA4, IGFBP1, CDC42BPA, ERG, DAP, FFAR2, ARHGAP25, PGRMC1, CYP1A2, HDAC6, ARTN, CD320, ADAM28, EIF2B3, KAT8

Down-regulated or lower (66):
- TBC1D31 (TBC1 domain family member 31)
- AIF1 (allograft inflammatory factor 1)
- DRD1 (dopamine receptor D1)
- COLGALT2 (collagen beta(1-O)galactosyltransferase 2)
- TSKU (tsukushi, small leucine rich proteoglycan)
- GOLGA1 (golgin A1)
- INTS9 (integrator complex subunit 9)
- ASPN (asporin)
- DCAF11 (DDB1 and CUL4 associated factor 11)
- DNPH1 (2'-deoxynucleoside 5'-phosphate N-hydrolase 1)
- AP2S1 (adaptor related protein complex 2 subunit sigma 1)
- XBP1 (X-box binding protein 1)
- IFT122 (intraflagellar transport 122)
- GAPDH (glyceraldehyde-3-phosphate dehydrogenase)
- GORASP2 (golgi reassembly stacking protein 2)
- ENPP1 (ectonucleotide pyrophosphatase/phosphodiesterase 1)
- CAPN10 (calpain 10)
- ABR (ABR activator of RhoGEF and GTPase)
- TANK (TRAF family member associated NFKB activator)
- SIRT3 (sirtuin 3)
- TAFAZZIN (tafazzin, phospholipid-lysophospholipid transacylase)
- CCDC25 (coiled-coil domain containing 25)
- ELOC (elongin C)
- CHPF2 (chondroitin polymerizing factor 2)
- ATP5MJ (ATP synthase membrane subunit j)
- ICAM2 (intercellular adhesion molecule 2)
- DNAH3 (dynein axonemal heavy chain 3)
- AKT1 (AKT serine/threonine kinase 1)
- KNOP1 (lysine rich nucleolar protein 1)
- BCLAF1 (BCL2 associated transcription factor 1)
- ASPH (aspartate beta-hydroxylase)
- CDC14B (cell division cycle 14B)
- HNRNPH2 (heterogeneous nuclear ribonucleoprotein H2)
- NOTCH1 (notch receptor 1)
- MYO1F (myosin IF)
- PHKA1 (phosphorylase kinase regulatory subunit alpha 1)
- TBC1D1 (TBC1 domain family member 1)
- DNMT1 (DNA methyltransferase 1)
- AP3D1 (adaptor related protein complex 3 subunit delta 1)
- DYRK1B (dual specificity tyrosine phosphorylation regulated kinase 1B)
- TMEM97 (transmembrane protein 97)
- CCKBR (cholecystokinin B receptor)
- ATP6V0E2 (ATPase H+ transporting V0 subunit e2)
- BTD (biotinidase)
- APOOL (apolipoprotein O like)
- EIF3M (eukaryotic translation initiation factor 3 subunit M)
- APMAP (adipocyte plasma membrane associated protein)
- F7 (coagulation factor VII)
- GOLGA2 (golgin A2)
- KRT19P2 (keratin 19 pseudogene 2)
- SEC63 (SEC63 protein translocation regulator)
- C6orf62 (chromosome 6 open reading frame 62)
- HADHA (hydroxyacyl-CoA dehydrogenase trifunctional multienzyme complex subunit alpha)
- GNAT1 (G protein subunit alpha transducin 1)
- NPR2 (natriuretic peptide receptor 2)
- RGS2 (regulator of G protein signaling 2)
- ITGA2 (integrin subunit alpha 2)
- KRT10 (keratin 10)
- ADAM17 (ADAM metallopeptidase domain 17)
- EXOG (exo/endonuclease G)
- TMEM230 (transmembrane protein 230)
- HLA-DRA (major histocompatibility complex, class II, DR alpha)
- GRM1 (glutamate metabotropic receptor 1)
- CREB3L1 (cAMP responsive element binding protein 3 like 1)
- FKBP1A (FKBP prolyl isomerase 1A)
- DOCK6 (dedicator of cytokinesis 6)

Set: CPC007 HA1E 24H-ncgc00183401-01-10.0
